Organism: Homo sapiens
Source: Enrichr library Gene Perturbations from GEO
Set type: genes differentially expressed after knockdown, knockout, mutation or overexpression of the named gene
Resource: http://www.ncbi.nlm.nih.gov/geo/

Up-regulated or higher (346):
ACKR3, ADSL, AHR, AIRE, AK4, AKR1D1, ALPP, AMY1C, ANXA2P2, AOC4P, APEX1, ARL16, ATIC, ATP5F1A, ATP5F1B, ATP5PB, ATP5PD, ATP6V1A, AURKAIP1, BEX1, BEX2, BLZF1, BMP2, BMS1P1, BNIP3,
BRINP1, BTF3, C2orf69, CBS, CCBE1, CCR6, CCT3, CCT8, CD24, CDAN1, CDC16, CDCA5, CEBPZ, CER1, CFAP418, CFAP74, CHCHD10, CHCHD2, CHCHD4, CKB, CLIC1, CNMD, COMMD7, COX17, COX4I1,
COX5A, COX6A1, COX7C, COX8A, CREB1, CST1, CTSV, CYC1, CYP26A1, DANCR, DAPP1, DARS1, DDT, DDX39A, DDX51, DENR, DMC1, DNAJC28, DNMT1, DNMT3B, DPPA4, DTWD2, DUSP19, EID2B, EIF3E,
EIF3F, EIF3K, EIF4A2, EIF4A3, ENO1, EPCAM, EPHA1, ERAP2, F2R, FABP5, FAM177A1, FARSB, FDFT1, FH, FKTN, FLJ43681, FOS, FOXQ1, FRAT2, FRZB, GABPB2, GAL, GAPDH, GARS1, GATAD2A,
GGA1, GJC1, GLDC, GLIPR2, GNB1, GOLGA6L6, GOT2, GSPT1, H2AZ1, H3-3A, H3P6, H4C3, HMGB3, HMGCS1, HNRNPAB, HSBP1, HSD17B7, HSP90AB1, HSPA8, HSPA9, HSPD1, HSPE1, HSPH1, IDH1, IFITM1,
IGFBP5, IGFBP6, IL10, IL18, ILF2, INIP, ITGB5, ITIH5, ITPK1-AS1, JARID2, KCNH6, KCNK12, KPNB1, L1TD1, LAPTM4B, LDHB, LEFTY1, LEFTY2, LILRB1, LILRB3, LINC01018, LOC100128288, LOC729603, LRRC37BP1, LRRC74BNL,
LY6E, MAD2L2, MAGT1, MANF, MARCKSL1, MCM3, MCM4, MCM5, MCM6, MCM8, MCMDC2, MEG3, MGST2, MKRN1, MRFAP1, MRPL17, MRPL32, MRPL36, MRPL37, MRPS6, MSH3, MSH6, MT1A, MT1F, MT1G,
MT1H, MT1X, MYL7, NARS1, NBDY, NDUFA8, NDUFB10, NDUFB3, NDUFB5, NDUFB8, NDUFB9, NDUFS3, NDUFV2, NFKBIA, NIFK, NLRP8, NME1-NME2, NODAL, NOP10, NOP53, NOP56, NPM3, NPPB, NREP, NSA2,
NSUN2, NTS, NUP205, OAT, OCIAD1, ORC6, P3H2, PABPC4, PAICS, PCBP1, PCLAF, PDE4C, PDHA1, PDHB, PFAS, PFN1, PIM2, PLBD1, PLRG1, PNPT1, PODXL, POLE3, POLR1D, POLR2G, PPA2,
PPIAL4A, PRICKLE4, PRXL2A, PSMA5, PSMB10, PSMC5, PSMD6, PTMA, PUF60, PYCR2, QARS, RAB17, RAMP2-AS1, RASL11B, RBM25, RCC2, RN7SL1, RNF114, RPL10A, RPL19, RPL21, RPL21P28, RPL23, RPL23AP64, RPL27A,
RPL3, RPL35, RPL36AL, RPL5, RPL7L1, RPRM, RPS13, RPS19, RPS2, RPS20, RPS21, RPS26P11, RPS27A, RPS28, RPS4X, RPS9, RPSA, RPSAP9, RRP7BP, RTRAF, SCGB3A2, SDHB, SEC61G, SEMA6A, SEPHS1,
SF3A3, SF3B4, SFRP2, SHCBP1, SHISA2, SLC16A12, SLC25A51, SLC44A4, SLC71A3P, SLIRP, SMARCA4, SMARCC1, SNAR-A1, SNRPA1, SNRPN, SOX2, SRRM2, SRRT, SS18L2, SSBP1, STC1, STMN3, SUCLG1, SURF6, TCAF1,
TCEAL4, TCEAL8, THOC7, THY1, TKT, TMA7, TMEM14B, TMEM17, TMEM267, TMX2, TNNC1, TOMM40, TOMM7, TRIB1, TRMT112, TUBA1A, TUBA1B, TUBB2A, TUBB2B, TUBB3, TXNDC17, UCA1, UQCRBP1, UQCRFS1, UQCRH,
USO1, USP49, VASH2, VCAN, VGF, XRCC6, XTBD1, YARS1, ZFP42, ZMPSTE24, ZNF14, ZNF394, ZNF430, ZNF486, ZNF549, ZNF652, ZNF674, ZNF682, ZNF738, ZNF876P, ZSCAN10

Down-regulated or lower (254):
ACO1, ACTA1, ACTA2, ACTB, ACTC1, ACTG1, ACTG2, ACTN1, AFP, AHCY, ALCAM, ALPL, ANKRD1, ANP32B, ANXA1, ANXA2, ANXA2P1, ANXA3, AP1S2, APLNR, APOA1, APOE, ARHGAP21, ARID3A, ARPC5,
ASNS, ATP5F1EP2, AXL, BAMBI, BASP1, BCL2L1, BHLHE40, BTG1, C12orf57, CADM1, CALD1, CALM3, CAVIN1, CCN1, CCN2, CCND1, CDH1, CDH11, CDK2AP1, CDK6, CEBPB, CFDP1, CITED2, CKAP4, CLIP3,
CNN3, COL1A1, COL1A2, COL3A1, COL4A1, COL5A1, COL6A3, COL7A1, COPB1, COX7A2, CRABP2, CRYAB, CSRP2, CST3, CTHRC1, CTXN1, CXADR, CXXC5, CYCSP52, DBI, DYNC1LI2, EDN1, EEF1A1, EEF2, EFNB2,
EIF3I, EMP1, EMP3, ENY2, EXT1, EZR, FAM171A1, FASN, FAU, FBN2, FLNC, FSCN1, FSTL1, FTL, GJA1, GLRX5, GNAI2, GNAS, GNG11, GPC4, GSTP1, H19, HAND1, HAPLN1, HINT1,
HMGN1, HOXA5, HOXB8, HOXC8, HSP90B1, HSPA2, ID2, ID3, IER3, IFIH1, IGF2BP2, IGFBP3, ITGB1, ITM2B, JUND, KDELR1, KIF1A, KRT19, LAIR1, LAMA5, LAMC1, LDLR, LEPROT, LGALS1, LIN28A,
LRATD2, LSM7, LUM, LUZP1, LYN, MACROH2A2, MARCKS, MDH1, MIF, MLLT11, MSX1, MTPN, MYH10, MYH9, MYL12A, NFIX, NME4, NPC2, NT5C2, OAZ1, ODC1, PALLD, PAM, PEA15, PFKP,
PHGDH, PITX1, PLIN3, PLOD1, PLS3, POTEF, PPP1R14B, PRDX1, PRDX4, PRR13, PRSS23, PSMA6, PTBP1, RAB31, RACK1, RAI14, RHOB, RNA28S5, RPL13AP20, RPL13AP5, RPL15, RPL18, RPL18A, RPL19P12, RPL24,
RPL26, RPL27, RPL30, RPL31, RPL35A, RPL37A, RPL38, RPL39, RPL6, RPL8, RPLP0, RPLP1, RPLP2, RPS10, RPS11, RPS12, RPS15A, RPS16, RPS18, RPS25, RPS27, RPS27L, RPS29, RPS3A, RPS5,
RPS6, RPS8, S100A10, S100A6, SCD, SEPTIN9, SERPINE1, SERPINE2, SFTA1P, SGK1, SHMT2, SLC16A3, SLC25A4, SLC2A1, SLC2A3, SLC3A2, SLC7A5, SMS, SNHG5, SNX3, SOX3, SPARC, SPATS2L, SPCS1, SPP1,
SQSTM1, SRSF2, SRSF5, TAF10, TAGLN, TFRC, TGFBI, TIMP2, TM4SF1, TMED3, TMEM158, TMSB4X, TNFRSF12A, TNFRSF21, TPI1, TPM1, TPM2, TRIP6, UBA52, UBB, UBC, UPP1, VCL, VIM, YBX1,
YBX3, ZFAND5, ZIC2, ZMIZ1

Gene set: VGLL4 OE human GSE44590 sample 1418
Study: GSE44590
